# Liver RNA M38 Module (Plum1) PMID26900923

Organism: Homo sapiens
Source: Enrichr library HDSigDB Human 2021
Set type: gene signatures collected for Huntington's disease research
Resource: https://www.hdinhd.org/

Genes (567):
SLC39A8, YPEL2, SYT3, PELP1, NDRG1, TUBB2A, MDFIC, PSG8, CAMKK2, STEAP3, ANAPC7, S100A10, CXADR, ADRA1B, CD164, ASAP2, SDR39U1, UBE2U, MCM7, PID1, SOWAHB, PSMD3, IRF6, MEST, CS,
HFE, STRA6LP, SLC25A42, ORMDL3, TSPYL4, PLPP6, PIK3C2G, TMEM144, ADCK5, AGPAT2, DDAH1, GMEB2, KLHDC8A, CITED2, GLIPR2, RANBP10, RHOU, ZBTB7B, MICU1, ASH2L, ABCB11, KDM5B, PNP, SLC22A15, SLC60A2,
PSG7, GRB14, TBCE, REEP4, CTDSP2, CHKA, ALKBH7, CGN, CTC1, POU2F1, ACBD4, SIGMAR1, RHPN2P1, PKD2L2, MED28, PSG9, PTTG1IP, SNRPA, MICAL2, FOXP1, CCDC12, NPNT, EVI5, DHX32, BLCAP,
PDSS2, ING4, CAPN2, CYP4F22, CALD1, RAB29, ACAT2, TGIF1, APPL1, IL4I1, ARL4A, PTPDC1, PDCD4, DMTF1, CROT, ARSG, KYAT1, IFT81, IL4R, AMDHD1, HDAC8, FAM110A, CEACAM6, MPZL1, SPATC1L,
ECHDC3, MAB21L4, HDAC5, APONP, PML, LARP7, TMEM139, CLPX, FNBP1L, BCAR3, ADH4, ANKRD39, LARP1, ZFHX4, ZBTB7C, ZBTB43, PM20D2, SEPTIN11, SNX24, DYNLL2, PSG3, IRAK2, CRIP2, ANP32CP, CRADD,
SYNE1, MTHFR, ZNF707, PPP1R3C, ATP8B4, GNPDA1, PCDH1, MDP1, ZCWPW1, SMAGP, HDAC6, ETHE1, CYP2C18, NNAT, LNX2, AP1M1, SMIM30, N4BP3, ZGRF1, TMEM140, CLOCK, LGALSL, ACOX2, C1RL, SARS2,
CLDN1, TMPRSS6, TMEM250, RFX4, CYP4A22, ABTB2, AP5S1, BRI3BP, ENSA, FBXO25, LEAP2, BOK, GLDC, NEDD4L, CLDN2, MAEA, LEO1, MED24, RAPGEFL1, TRIM2, ATXN1, LONP2, ARHGAP24, PJA1, GNGT1,
HTATIP2, ACIN1, TMBIM1, ACTC1, PHLDB3, SPSB3, KLHL8, ZNF687, SPPL3, PTER, TFPI2, WRNIP1, TMEM218, MAD2L2, MAPRE3, MRNIP, ABLIM1, VPS37D, TBL3, ITPK1, PSMD11, LENG8, TRIM13, MIMS2, CYP2C9,
CEACAM5, MAGIX, ZFYVE1, TSPAN9, EEFSEC, PRORP, CCNG2, DHRS9, TCTA, GORAB, NICN1, PITHD1, PSG1, PCLO, CDIN1, GAA, GRAMD1C, MAB21L2, PPIL1, PDK4, KPNB1, AAGAB, VTCN1, ZNF367, RHOD,
OSGIN1, SLC16A1, DHX40, COL18A1, LGALS9B, BTG1, GRB7, KHNYN, POMT1, KBTBD12, ADPRS, SCMH1, LASP1, CARHSP1, DDX17, UNKL, SHANK2, GPSM2, NPAS2, CDKAL1, TOMT, EFNA1, TNK2, RFXANK, ERGIC1,
PPM1F, EFNA3, ELP4, DACT2, PSG6, SEMA4A, SLC19A2, TYMP, SLC30A6, ADPRH, SPATA22, SLC1A4, TIPE1, KIF3A, SYT12, INSIG2, LRFN4, RIPPLY1, DTX1, PLD1, LGALS9, TMEM150A, SSBP3, ADIPOR2, CUTALP,
HAL, MINDY1, CIMAP1B, NINJ1, PHOSPHO1, CBS, SQSTM1, COQ8A, CEACAM1, FAM89A, METTL27, CDH1, DNMT3B, TARDBP, RND1, ZFP36L1, TP53, FBXO6, TCEAL1, TUBB, TM6SF2, HNF1B, PITX3, DAPK1, ELOVL3,
SUMO2, PNKP, DCAF11, LRFN3, RAD54B, AGTR1, INCA1, ATXN2, GIMD1, FBXO44, HACL1, ARHGEF19, APEX1, PXN, CDPF1, VPS72, INTS7, DTX4, CHMP6, ZFP62, FAM50B, NFIL3, RTN4RL1, CAMK2D, PKP2,
PTPN9, NAT8B, RAB36, CKS2, TMIE, LRP5, LRRC8D, OXA1L, HPS1, TRAF3IP2, SGSM2, MREG, TMEM80, NCALD, TUBB2B, SCLY, TSPAN14, DNAJB12, CBLN3, SRMS, MAP4K4, UBE3D, PSEN2, NT5E, FAM20A,
DDC, LGALS9C, GSTM2, VPS18, DENND2B, RBPMS, GCKR, PLA2G12B, SLCO2A1, LRTOMT, NAT8, SORBS2, PI4K2A, XK, PABPN1, GPR84, RHPN2, CYP4A11, SRL, RNF144A, RAB11FIP4, ARHGAP26, ORMDL2, ACAD8, KANK1,
NET1, PCNX4, WDR89, STX1B, PPM1K, NRBP1, ATG101, MIR17HG, B3GAT3, MTA3, GAS7, MOCOS, PEX5, PPFIBP2, TBC1D22B, SHFL, CEACAM7, PNRC2, TCP11L2, SDC1, ORAI3, TRMT9B, PPP2R1B, LEPROTL1, BTD,
ALS2CL, ATP2B2, SRGAP3, SPON2, DUSP23, CAPRIN1, EHD1, SACK1H, ZC3HC1, ESRP2, FAM222A, STARD13, NIT2, GRK5, RUFY1, TMEM71, BTC, NORAD, SH3PXD2A, TJP3, ARL2BP, BNIP5, SEC14L2, RAB17, COL5A3,
AMT, KRT18, DHRS3, SLC67A2, ZMYND8, HECTD2, FERMT2, CDA, TJP2, REPIN1, ARHGEF10L, MGAT1, KLHDC7B, SCAP, GALT, GJB1, DBNL, PSG4, AVPR1A, INTS12, FYB2, MRAP, DRAM2, FHIP1A, CHIC1,
AP2A2, ABCA4, TARS1, MEOX1, TEX12, EPS8L2, HSD17B2, MOB3B, TMEM35B, FGFR4, SLC35D2, IL11RA, RAI14, ALG9, CYP2C19, INSC, TGM2, LAMTOR1, KYNU, OCLN, PDE9A, LOXL4, INTS9, DEPP1, ENTPD8,
HNRNPU, TOP3B, CCDC162P, UBXN1, HSD3B7, IGSF11, COMMD7, CC2D1A, TSPAN33, PAQR9, S100A16, ANP32D, KLHL22, GALNT2, CLMP, RAB13, DPH1, ARAP1, ETFDH, SMARCD1, WDR81, GFOD2, SENP6, P2RY4, ANP32A,
TYW5, CA14, PNRC1, SLC30A10, ERBB3, CEACAM21, TOP1MT, GTF2IRD1, SPHK2, RAP2C, MAPKAPK2, STAT5B, EPM2AIP1, KIFC3, GLO1, NR6A1, LLGL2, GMEB1, SNX33, MAL2, AGXT, SELENOI, BCL7C, ATF5, PPP1CA,
SEPTIN9, RAB32, SLC25A48, BBC3, SLC66A1, PNKD, MAGEH1, GRAMD4, TEX2, ARMC9, CA5B, SPATA6L, TAF15, DPP9, THTPA, ARMCX5, PAXX, TEC, SNX1, CWC27, G6PC2, CYB5B, NECTIN1, SGK2, CWF19L1,
AGK, SUMO3, DUSP10, FPGS, SUOX, PHC2, SPSB2, RELCH, THRA, KDM4A, TUG1, ITGA3, STX4, EXOC3L4, FAF2, PRKACA, GSTM4

Study: PMID:26900923
